LJP009 PC3 24H-tanespimycin-10
Homo sapiens, Enrichr library LINCS L1000 Chem Pert

Set type: genes differentially expressed after treatment with a drug or compound
Resource: https://clue.io/

Up-regulated or higher (116):
ABCG1, ADCY9, ADGRA3, ADGRG6, AHSA1, AMFR, ANKS1A, ARHGEF12, ATMIN, ATP2A2, AVPI1, AZU1, BAG3, BCLAF1, CCL18, CD55, CDC42, CDK7, CEACAM6, CEMIP2, CHORDC1, CLSTN1, COL4A5, CPS1, CREB3L2,
CRELD2, CRTAP, CSNK1E, CSRP1, CTSZ, CXCL13, CYB5R2, CYP2A6, CYP51A1, DDIT4, DKK1, DNAJB1, DNAJB9, DNAJC6, EFEMP1, EFNA1, EIF4B, EPCAM, ERG, FAM171A1, FBLN1, FOLR1, FOXJ3, FOXO1, FXR1,
GAS6, GPRC5A, GRWD1, HSP90B1, HSPA13, HSPA1A, HSPA4, HSPA5, HSPA6, HSPB1, HSPD1, HSPE1, HSPH1, ICAM1, IGF2BP2, IGKV4-1, IRS2, KLHL24, KMT2A, KRT81, LSG1, MAFF, MAN2A1, MAP7, MFAP5,
MSMO1, MT1E, NCOA3, NFAT5, NNMT, NXN, P4HA2, PCDH9, PDGFRL, PDLIM5, PEG10, PRDM2, PTP4A1, RCAN1, RSL1D1, S100P, SECISBP2L, SEL1L, SERPINA3, SERPINH1, SERPINI1, SF1, SIK1, SLC39A14, SLC6A14,
SMNDC1, SPEN, SRGN, STIP1, STOM, TACC2, TENT5A, TGFBR3, TGOLN2, TIMP3, TRIM29, UCHL1, UGCG, ZBTB38, ZC3H11A, ZNF331

Down-regulated or lower (128):
HNMT, STXBP2, TSPAN12, RMI1, MDK, PLCB3, CAMK2N1, HELLS, NREP, BNIP3, LIG1, IL17RB, MMP7, ETFB, APPBP2, S100A2, RAP1GAP, PAQR4, RADX, DDB2, PIH1D1, POLE2, CPA3, CENPU, TRIB2,
DTL, RFC2, ID2, ZWINT, CD9, HLA-DQA1, SFN, ABCC3, RCBTB2, CETN3, CARHSP1, MCM3, FABP5, MMD, PDGFRA, LTF, FEN1, GALNT6, NQO1, IL1R1, TUBG1, TNFAIP8, H4C3, IFI35, PRIM1,
IER3, ASRGL1, PBX1, ASF1B, AMDHD2, CDK2, CDKN1A, CDC7, REG1A, NRIP1, CEP15, CLEC7A, S100A7, ARPC1B, MARCKS, A2M, AK4, FGFR3, RBP1, TNIK, HOPX, DHFR, SPARC, MCM2, AURKB,
CD36, CBR3, KRT10, GINS1, WNT5A, MCM5, ASPH, SOX4, GINS2, PLIN2, CALML5, TYMS, NID1, PXMP2, ID3, AZGP1, MARCKSL1, NFATC2IP, IFIT1, CLGN, SNAI2, IL1B, LRRC17, MCM6, MCM4,
NOL3, COL1A2, IGFBP3, AMIGO2, MXRA5, LCP1, GATM, VCAN, EGLN3, TRIM9, CDC45, CYB5A, POLG2, DBI, DPP4, PCNA, FCN1, ETV1, MYBL2, ANPEP, G0S2, RTN2, IL13RA2, MCM7, ADA,
ID1, MAPKAPK3, SPAG4
